# fluvoxamine-7333

Organism: Homo sapiens
Source: Harmonizome dataset CMAP Signatures of Differentially Expressed Genes for Small Molecules
Set type: small molecule perturbation
Association: gene-small molecule associations by differential expression of gene following small molecule perturbation
Measurement: gene expression by microarray

Increased expression (100):
- ADCK2 (aarF domain containing kinase 2)
- ADGRG1 (adhesion G protein-coupled receptor G1)
- AGAP2 (ArfGAP with GTPase domain, ankyrin repeat and PH domain 2)
- AHSP (alpha hemoglobin stabilizing protein)
- ARIH2 (ariadne RBR E3 ubiquitin protein ligase 2)
- ARVCF (ARVCF delta catenin family member)
- ATP6V0A4 (ATPase H+ transporting V0 subunit a4)
- ATP6V1C1 (ATPase H+ transporting V1 subunit C1)
- AUTS2 (activator of transcription and developmental regulator AUTS2)
- C19orf73 (chromosome 19 open reading frame 73)
- CACNA1H (calcium voltage-gated channel subunit alpha1 H)
- CALCOCO1 (calcium binding and coiled-coil domain 1)
- CALCR (calcitonin receptor)
- CAMK2G (calcium/calmodulin dependent protein kinase II gamma)
- CCNG2 (cyclin G2)
- CD79B (CD79b molecule)
- CDC42BPA (CDC42 binding protein kinase alpha)
- CFLAR (CASP8 and FADD like apoptosis regulator)
- CHKA (choline kinase alpha)
- CLCN6 (Cl-/H+ antiporter 6)
- CNOT4 (CCR4-NOT transcription complex subunit 4)
- COL5A1 (collagen type V alpha 1 chain)
- COX4I1 (cytochrome c oxidase subunit 4I1)
- CPSF4 (cleavage and polyadenylation specific factor 4)
- CSGALNACT1 (chondroitin sulfate N-acetylgalactosaminyltransferase 1)
- CST6 (cystatin E/M)
- CYP4B1 (cytochrome P450 family 4 subfamily B member 1)
- DFFB (DNA fragmentation factor subunit beta)
- DLX2 (distal-less homeobox 2)
- DMPK (DM1 protein kinase)
- EGFR (epidermal growth factor receptor)
- EIF2AK1 (eukaryotic translation initiation factor 2 alpha kinase 1)
- ELP1 (elongator acetyltransferase complex subunit 1)
- ERCC2 (ERCC excision repair 2, TFIIH core complex helicase subunit)
- EXO5 (exonuclease 5)
- FADS3 (fatty acid desaturase 3)
- FCGR2C (Fc gamma receptor IIc (gene/pseudogene))
- GCC1 (GRIP and coiled-coil domain containing 1)
- GMEB1 (glucocorticoid modulatory element binding protein 1)
- GREB1L (GREB1 like retinoic acid receptor coactivator)
- HFE (homeostatic iron regulator)
- HLA-G (major histocompatibility complex, class I, G)
- HSF1 (heat shock transcription factor 1)
- INKA2 (inka box actin regulator 2)
- INO80D (INO80 complex subunit D)
- INTS3 (integrator complex subunit 3)
- IRAK4 (interleukin 1 receptor associated kinase 4)
- IRF6 (interferon regulatory factor 6)
- KRT13 (keratin 13)
- LAMP1 (lysosome associated membrane protein 1)
- LPAR4 (lysophosphatidic acid receptor 4)
- LPIN1 (lipin 1)
- LSS (lanosterol synthase)
- MINK1 (misshapen like kinase 1)
- NF1 (neurofibromin 1)
- NHERF2 (NHERF family PDZ scaffold protein 2)
- NPTX1 (neuronal pentraxin 1)
- OPTN (optineurin)
- PCGF3 (polycomb group ring finger 3)
- PKD1 (polycystin 1, transient receptor potential channel interacting)
- PLAC1 (placenta associated 1)
- PLSCR1 (phospholipid scramblase 1)
- PLXNA3 (plexin A3)
- PMP22 (peripheral myelin protein 22)
- PTP4A3 (protein tyrosine phosphatase 4A3)
- QTMAN (queuosine-tRNA mannosyltransferase)
- RAD23B (RAD23 nucleotide excision repair protein B)
- RALGPS1 (Ral GEF with PH domain and SH3 binding motif 1)
- RCN3 (reticulocalbin 3)
- REL (REL proto-oncogene, NF-kB subunit)
- ROBO1 (roundabout guidance receptor 1)
- RPS14 (ribosomal protein S14)
- RTN2 (reticulon 2)
- SAP30 (Sin3A associated protein 30)
- SBF1 (SET binding factor 1)
- SGCG (sarcoglycan gamma)
- SIGMAR1 (sigma receptor chaperone 1)
- SIPA1 (signal-induced proliferation-associated 1)
- SKIL (SKI like proto-oncogene)
- SLC17A7 (solute carrier family 17 member 7)
- SMARCD1 (SWI/SNF related BAF chromatin remodeling complex subunit D1)
- SUGP1 (SURP and G-patch domain containing 1)
- THAP3 (THAP domain containing 3)
- THBD (thrombomodulin)
- TM6SF1 (transmembrane 6 superfamily member 1)
- TMEM242 (transmembrane protein 242)
- TMPRSS2 (transmembrane serine protease 2)
- TREX1 (three prime repair exonuclease 1)
- TTC28 (tetratricopeptide repeat domain 28)
- VAMP2 (vesicle associated membrane protein 2)
- WAS (WASP actin nucleation promoting factor)
- XK (X-linked Kx blood group antigen, Kell and VPS13A binding protein)
- ZCCHC24 (zinc finger CCHC-type containing 24)
- ZFTRAF1 (zinc finger TRAF-type and ring finger containing 1)
- ZNF136 (zinc finger protein 136)
- ZNF324 (zinc finger protein 324)
- ZNF350 (zinc finger protein 350)
- ZNF516 (zinc finger protein 516)
- ZNF614 (zinc finger protein 614)
- ZNF821 (zinc finger protein 821)

Decreased expression (99):
- CDC37 (cell division cycle 37, HSP90 cochaperone)
- ONECUT2 (one cut homeobox 2)
- TEFM (transcription elongation factor, mitochondrial)
- INF2 (inverted formin 2)
- ZBTB38 (zinc finger and BTB domain containing 38)
- RNASEL (ribonuclease L)
- CLCN2 (chloride voltage-gated channel 2)
- LRRC61 (leucine rich repeat containing 61)
- ZNF219 (zinc finger protein 219)
- ADCY7 (adenylate cyclase 7)
- IFITM1 (interferon induced transmembrane protein 1)
- VPS37C (VPS37C subunit of ESCRT-I)
- ISG15 (ISG15 ubiquitin like modifier)
- CPTP (ceramide-1-phosphate transfer protein)
- KIF13B (kinesin family member 13B)
- PIM2 (Pim-2 proto-oncogene, serine/threonine kinase)
- RFTN1 (raftlin, lipid raft linker 1)
- PDP1 (pyruvate dehydrogenase phosphatase catalytic subunit 1)
- MC1R (melanocortin 1 receptor)
- ZNF428 (zinc finger protein 428)
- TRAPPC13 (trafficking protein particle complex subunit 13)
- CEP97 (centrosomal protein 97)
- PSTPIP2 (proline-serine-threonine phosphatase interacting protein 2)
- ZNF665 (zinc finger protein 665)
- TSPAN5 (tetraspanin 5)
- ARFRP1 (ARF related protein 1)
- EMSY (EMSY transcriptional repressor, BRCA2 interacting)
- GPC3 (glypican 3)
- PLD2 (phospholipase D2)
- DNALI1 (dynein axonemal light intermediate chain 1)
- ADAP2 (ArfGAP with dual PH domains 2)
- NACA2 (nascent polypeptide associated complex subunit alpha 2)
- TSPYL2 (TSPY like 2)
- FLT4 (fms related receptor tyrosine kinase 4)
- NPY5R (neuropeptide Y receptor Y5)
- ZNF557 (zinc finger protein 557)
- EFNA3 (ephrin A3)
- IRX4 (iroquois homeobox 4)
- GPR19 (G protein-coupled receptor 19)
- COX6B1 (cytochrome c oxidase subunit 6B1)
- STAG3L4 (STAG3 cohesin complex component like 4 (pseudogene))
- ANXA2P3 (annexin A2 pseudogene 3)
- FLVCR2 (FLVCR choline and putative heme transporter 2)
- IGFBP6 (insulin like growth factor binding protein 6)
- H4C6 (H4 clustered histone 6)
- USP27X (ubiquitin specific peptidase 27 X-linked)
- NIPAL2 (NIPA like domain containing 2)
- LAGE3 (L antigen family member 3)
- CTC1 (CST telomere replication complex component 1)
- B4GALT2 (beta-1,4-galactosyltransferase 2)
- H3C2 (H3 clustered histone 2)
- TUBA3C (tubulin alpha 3c)
- VWA1 (von Willebrand factor A domain containing 1)
- CFL1 (cofilin 1)
- TDRD1 (tudor domain containing 1)
- AHDC1 (AT-hook DNA binding motif containing 1)
- GIT1 (GIT ArfGAP 1)
- VPS39 (VPS39 subunit of HOPS complex)
- DYSF (dysferlin)
- LY6D (lymphocyte antigen 6 family member D)
- ZMAT5 (zinc finger matrin-type 5)
- SH3BGR (SH3 domain binding glutamate rich protein)
- ARHGEF1 (Rho guanine nucleotide exchange factor 1)
- STX1A (syntaxin 1A)
- DPF2 (double PHD fingers 2)
- CYB5R1 (cytochrome b5 reductase 1)
- RHOC (ras homolog family member C)
- CBX7 (chromobox 7)
- MATK (megakaryocyte-associated tyrosine kinase)
- ARL15 (ARF like GTPase 15)
- ACVR2A (activin A receptor type 2A)
- CCDC15 (coiled-coil domain containing 15)
- SREK1IP1 (SREK1 interacting protein 1)
- HTR1E (5-hydroxytryptamine receptor 1E)
- RNF121 (ring finger protein 121)
- PLEKHB1 (pleckstrin homology domain containing B1)
- ACVR2B (activin A receptor type 2B)
- UBE2L6 (ubiquitin conjugating enzyme E2 L6)
- IER2 (immediate early response 2)
- KCNF1 (potassium voltage-gated channel modifier subfamily F member 1)
- H2BC4 (H2B clustered histone 4)
- TOP6BL (TOP6B like initiator of meiotic double strand breaks)
- RAPGEFL1 (Rap guanine nucleotide exchange factor like 1)
- GSTCD (glutathione S-transferase C-terminal domain containing)
- PPFIA3 (PPFI scaffold protein A3)
- CYP26A1 (cytochrome P450 family 26 subfamily A member 1)
- CPSF7 (cleavage and polyadenylation specific factor 7)
- TRAIP (TRAF interacting protein)
- PP14571
- ARHGEF5 (Rho guanine nucleotide exchange factor 5)
- RARS1 (arginyl-tRNA synthetase 1)
- KLHL25 (kelch like family member 25)
- MAP3K2 (mitogen-activated protein kinase kinase kinase 2)
- SLC16A6 (solute carrier family 16 member 6)
- ZNF862 (zinc finger protein 862)
- HOXA5 (homeobox A5)
- ESRP2 (epithelial splicing regulatory protein 2)
- GPATCH2L (G-patch domain containing 2 like)
- SOX12 (SRY-box transcription factor 12)
